Gene set: Sulfathiazole-31 mg/kg in Water-Rat-Liver-0.25d
Species: Rattus norvegicus
Database: Enrichr library DrugMatrix
Set type: genes differentially expressed in rat or human cells and tissues after a compound
Resource: https://ntp.niehs.nih.gov/drugmatrix/

Up-regulated or higher (314):
Acsl1, Egfr, Scn4a, Rab5if, Rbm8a, C5l1, Tubb4b, Oaf, Ehhadh, Chkb, Ppp2r5e, Comt, Cdc50a, Lrp11, Aadac, C4bpb, Baat, Nr0b2, Slc27a2, Inhbe, Fgf9, Slc37a4, Cp, C13h1orf115, Ces1e,
Slc25a3, Sec23b, SULT1C1, Txnip, Asxl1, Hnrnpm, Kdelr1, Cyp4f6, Serpina3n, RGD1564906, Mpc1, Psma5, Scarb1, Ephx2, Ftcd, Abcc2, Dusp2, Ppp2r1b, Bag3, Akr7a3, Tacr1, Prdx1, Notch2, Ppp1cc, Snx5,
Rnase4, Ctdsp1, Hspa8, Serping1, Elac2, Serpina11, Furin, Isca2, Enpep, Selenof, Ldhal1, Macroh2a1, Col18a1, Cxxc5, Pgk1, Psmb7, Cldn3, Serpind1, Tsc22d1, Nfe2l2, Rps20, Rpl10a, Gsta2, Rps6, Tmem14c,
Alad, Tmem205, Rpl12, Slc38a3, Selenop, Insig2, Prdx4, Hsd17b6, Ces1c, Mbl1, Aifm1, Hmga2, Apoa5, Ctss, Abhd14b, Srsf5, Trim5, Lcat, Tmed9, Ugdh, Sqor, Csad, Ephx1, Cd74, Slc22a7,
Pld2, Gclm, Pgrmc2, Cnih4, Adtrp, Me1, Shmt2, P4hb, Psmd2, Babam2, Mgat3, Papss2, Fbxw5, Psmd5, Serpina3c, Acadm, Nr1h4, Ebpl, Bcap31, Tmem223, Tars1, Cyp2a2, Mbd3, Vps51, Psma6,
Pbld1, Rack1, Cmbl, Mtarc1, Mgat4b, Ddc, Sert1, Map2k5, Apcs, Dmgdh, Pnp, Nqo1, Rida, Serpina3m, Selp, Tram1, Grn, Canx, Lage3, Nptxr, Gstt3, Psmd11, Ldha, Gstm1, Pabir1,
Masp2, Fahd2a, Zfp260, Vdac2, Hspa5, Znrf1, Cth, Dnmt1, Nme3, Acox1, Rdh7, Tln1, Cops6, Slc39a8, Selenbp1, Calm2, Prdx2, Cbs, Smad5, Usf2, Ibsp, C1qbp, RT1-Da, Timm10, Rbp1,
Popdc2, Tcp1, Pgrmc1, Ccl6, Irak1, Papss1, Tyrobp, Xylb, Mtarc2, Rpl23, Akr1d1, Glod5, Adora3, Hrg, Csrp1, C4bpa, Litaf, Vtn, G6pc1, Tbca, Araf, Slco2b1, Serpina10, Banf1, Sec11a,
Hexa, Cert1, Htra1, Fabp1, Plg, Npm1, Hspe1, Amacr, Enpp1, Arap1, Rmnd5a, Crot, Ubqln1, Mpst, Sdhd, LOC120101643, Srd5a1, Hadhb, Myh9, Adra2b, Oas1k, Cavin3, Pklr, Ctsc, Copa,
Psma2, Rrp7a, Alb, Mgll, Cebpa, Minpp1, Abcb11, Faap24, Atp5pb, Dpys, Perp, Taldo1, Slc22a18, Apoe, Stmp1, Txn1, Vkorc1, Rab11b, Akr1c14, Ttn, Fads1, Slc7a9, Dhtkd1, Acads, Adam17,
Jade1, B3gnt7, Cpq, Nlgn2, Pold4, Pop5, Aldh3a2, Kmt2b, Retsat, Gc, Capn15, LOC302085, HSD3B, Ugt2b15, Mmp2, Eif5b-ps1, Chst10, Kcna2, Ppp1cb, Nipsnap3a, Cxcl9, Itih3, Agpat2, Psme1, Srm,
Atp5mc3, Apoc1, Dapk1, Clec4f, Plrg1, Pecr, Mrps5, Pcbp1, Herpud1, Ebp, G0s2, Timm13, Cyp2c11, Psma1, Hao2, Scp2, Tbce, Slc10a1, Adra1b, Dcxr, Cyp2f4, Sephs2, Hspb8, Depp1, Psma4,
Cdv3l1, Acox2, Abcc6, Tmem41a, Rbis, Sigmar1, Btbd1, Ugp2, Slc2a2, Ceacam1, Cox5a, Maob, Slc31a2, Anpep

Down-regulated or lower (286):
A2m, Acaa1b, Acaa2, Acad8, Acadl, Acat1, Acly, Acp2, Acp3, Acsl4, Adh1c, Adhfe1, Adi1, Adss2, Agt, Akr1a1, Aldh6a1, Amfr, Anapc11, Anapc5, Ang, Aox1, Aph1a, Apoa1, Arcn1,
Arg1, As3mt, Asgr1, Asgr2, Tat, Atp5f1c, Atp5f1d, Atp5mc1, Atp6v0b, Atp6v1c1, Atp6v1f, Avpr1a, Azgp1, Bach1, Bckdhb, Bkgd, Bnip3l, Bsg, Btf3, C18h18orf32, C1s, C9, Ca3, Ccdc126, Cct2,
Cd14, Cd302, Cdc42, Cdh1, Cdo1, Cfi, Chdh, Chpt1, Cideb, Cisd1, Clk4, Clta, Commd5, Cox7b, Cpb2, Cpt1a, Cxcl1, Cyb5a, Cyp17a1, Cyp1a2, Cyp2c22, Cyp2c6, Cyp2e1, Cyp3a18, Cyp3a23-3a1,
Cyp51, Cyp7a1, Desi2, Dgat2, Dhrs1, Dnajc3, Echdc1, Echs1, Eef1g, Eif2s1, Eif2s2, Enpp3, Erlin1, Erp29, Etfb, Ethe1, Fabp7, Fam91a1, Farsb, Fasn, Fbxo9, Fcgrt, Fdft1, Fetub, Fgb,
Fh, Fkbp11, Fmo1, Fmo5, Fth1, Gadd45gip1, Gamt, Gbe1, Gchfr, Gdf15, Ghr, Gk, Glul, Gnmt, Grhpr, Gspt1, Gys2, Haao, Hacl1, Hadh, Hhex, Hmgb1, Hp, Hprt1, Hsd17b2,
Hypk, Idi1, Ier2, Il1rap, Inmt, Itm2c, Khk, Lamtor1, Lamtor2, Lhpp, Lias, Lipc, LOC679725, Lrp1, Lrpprc, Lypla1, Macrod1, Manbal, Manf, Mat1a, Mcee, Mgst1, Mpnd, Mrpl27, Mrpl43,
Mrps11, Mrps35, Mtch2, Mtss1, Mvd, Mvk, Nap1l4, Naxd, Naxe, Ndufa10l1, Ndufb10, Ndufb11, Ndufb7, Ndufb8, Ndufs2, Ndufs7, Ndufv2, Nfatc4, Nit1, Nit2, Nme2, Npc2, Nrep, Nsun2, Nupr1,
Optn, Os9, Osgin1, Ostf1, Pacc1, Pah, Park7, Pck1, Pdia3, Pdk1, Pemt, Pfdn2, Pfkfb1, Pgap6, Pgcka1, Pigr, Plbd2, Pmvk, Pnrc1, Pc, Polr2i, Pon1, Ppa1, Ppp1ca, Ppp1r3c,
Prkd3, Proc, Prodh1, Prodh2, Prph, Psmb3, Psmb4, Psmd13, Psmg1, Ptgr1, Pth2r, Pts, Pttg1ip, Pxmp2, Rab29, Ran, Rarres2, Rbm25l1, Rcbtb2, Rdh11, Rdh16, RGD1561181, RGD1565157, Rpl29, Rpl32,
Rpl35a, Rpl39, Rps11, Rps15, Rps17, Rps3a, Rps8, S100b, Samm50, Sap18, Sar1b, Sdc2, Sdf2l1, Sdhb, Sds, Sertad1, Slc22a1, Slc25a30, Sparc, Spp2, Srrm2, Ssr2, Ssr3, Stac3, Stap2,
Stard10, Sult1a1, Sult1e1, Swi5, Tgoln2, Tmed7, Tmem176a, Tmem218, Tmem256, Tmem50a, Tnfrsf9, Tnfsf12, Tollip, Tpsb2, Tpt1, Trappc6a, Tspan31, Tst, Tuba1b, Txndc12, Uba2, Ube2z, Ubl3, Ubl4a, Ufsp2,
Upb1, Uqcc2, Uqcrh, Urah, Use1, Usp5, Vegfa, Wfdc2, Zfand6, Zfp36l1, Zfp414
